Runx1-Eto Rapidly Alters Precursor GSE137671 1
Homo sapiens, Enrichr library RNAseq Automatic GEO Signatures Human

Study: GSE137671
Set type: genes differentially expressed between conditions of a GEO RNA-seq study

Up-regulated or higher (250):
ABCC4, ABHD4, ACCS, ACKR2, ACSM3, ADCY6, ADGRE4P, ADRA2A, AFAP1L2, AGAP1, AKAP19, AL049829.1, AL078584.1, ALOX12, AMHR2, ANXA9, APOBEC3D, AQP1, AQP10, ARHGAP6, ARHGEF6, ARL15, ARL4A, AVPR1A, B3GNT2,
BACE2, BCL2L1, BEX1, BTK, C4A, CA2, CALB1, CARMIL1, CAVIN2, CCDC68, CCL5, CCRL2, CD226, CD24, CD84, CD9, CDKL1, CECR7, CHRNE, CLEC1B, CNGA1, CNST, CNTNAP5, COL6A4P2, CPNE5,
CPOX, CREB3L2, CRISP2, CSMD2, CTDSPL, CXCL5, CXCR2P1, CYP8B1, DAPK2, DLK1, DNAJC6, DNM3, DOK6, ECE1, EFS, EGF, ELAPOR2, ELOVL7, ENDOD1, ENTPD5, ENTREP2, EPDR1, ESAM, ETS1, F11R,
F2R, F2RL2, FAM124B, FAM171A1, FAXDC2, FLI1, FREM1, FRRS1, FUT1, GABBR1, GABRE, GABRQ, GAD1, GADD45A, GALNT10, GATA1, GBP4, GFOD1, GJA4, GLOD5, GLP1R, GLUD2, GMPR, GRAMD2B, GTPBP2,
GUCY1B1, HCN1, HEPH, HGD, HHAT, HK1, HPSE, ICAM2, INO80C, IQSEC3, ITGA2B, KCNK6, KCNT2, KDR, KEL, KLF12, LCA5, LCP2, LIMS1, LINGO2, LPAR5, LRP12, LRRC32, LRRC8B, LRTM1,
LTBP1, LXN, LY6G6D, MAGI1, MAP1B, MAP4K4, MAP4K5, MARCHF3, MAST4, MEIS2, MFAP3L, MFSD6, MINDY1, MINPP1, MIR9-1HG, MITF, MLLT3, MTCL1, MTURN, MYCT1, MYLK3, MYO1D, MYO3B, NCR1, NET1,
NFIB, NID1, NLK, NOSTRIN, NUTM2D, NXF3, OSBP2, OSBPL6, P2RY1, PAPSS1, PBX1, PCYT1B, PDE3A, PDGFC, PDLIM5, PEAR1, PECAM1, PELI2, PHACTR2, PIEZO2, PKHD1L1, PLCL1, PLPP3, PPBP, PPM1H,
PPP1R15A, PRICKLE1, PRKAB1, PRKAR2B, PRKCB, PTGS1, RAB33A, RAB38, RAB6B, RBMS3, RGS6, RHAG, RHCE, RIPOR2, RIPOR3, RNF144A, RP11-1280N14.3, SAMD14, SCGN, SERPINE2, SERPINI1, SHC1, SIGLEC12, SKAP1, SLC22A23,
SLC24A2, SLC24A3, SLC25A17, SLC2A14, SLC2A3, SLC35D3, SLC40A1, SLC44A1, SLFN14, SMYD3, SORBS1, SOS1, SPTB, ST3GAL5, ST6GALNAC1, STON2, STRA6, STRIP2, STXBP5, SYNJ2, SYT5, SYTL4, TAF7L, TBPL1, TEK,
TENT5C, TESPA1, TEX15, TFDP2, THRB, TIMP3, TMBIM1, TMED10P2, TMEM108, TMEM40, TNIK, TP53INP1, TRIM15, TSPAN18, TTC7B, VANGL2, WDR44, WIPI1, XXBAC-BPG32J3.20, YES1, YPEL4, ZFPM2, ZNF185, ZNF274, ZNF792

Down-regulated or lower (250):
RP11-848G14.5, TRPS1, HADH, LSP1, CD163L1, ENPP2, GFRA2, NLRC4, DTX4, SNX10, RAB39A, IGSF6, TLR6, FFAR2, SDC2, RASSF4, MMP9, KIAA0930, JAG1, HLA-DRB5, SLC2A5, AGR2, CD86, CX3CR1, GNGT2,
SIGLEC1, TCTN1, MS4A14, STEAP4, B4GAT1, MIR1915HG, TMEM236, TTC7A, MYBPH, CD74, BCL11A, HLA-DOA, SERPINF1, SETBP1, GPC4, SYT17, SLC43A2, CCR1, CLNK, GPR82, WDFY4, ZNF217, MEF2C, CLEC7A, IRF4,
SLC18B1, LY86, CD1A, CD14, GADD45B, IL4I1, RNF144B, IL13RA1, CRYBG1, ACP3, MAFB, ABI3, PLD4, CRIP3, TLR8, MYO1B, TLR2, TASL, AC079325.6, TRIM36, DIP2B, SEMA3C, SCN3A, PEBP1, CSF2RA,
NLRP3, TRPM2, RNF135, EPHB3, NAIP, CACNB4, BACE1, TLR10, ACY3, GPR84, RARRES2, CLEC10A, DIAPH2, C2, MS4A4A, SFMBT2, KCNA5, GRB2, MPEG1, RBM47, MAF, TRIM71, ATP10A, CYBB, TRPC5OS,
SCN4B, HLA-DMA, SALL4, OGFRL1, VSIG10, ADRB1, PIGR, HTR7P1, CD180, FCMR, PTGER4, ADAMDEC1, TMEM144, RIN2, TLR1, IL6R, LRRC8C, P2RY13, FGL1, CEACAM21, HLA-DMB, GAS6, OLFML2B, PLCL2, B3GNT5,
TMEM200A, RXFP1, SLC15A3, EPB41L3, SAMHD1, ZBTB21, DUSP3, C1QA, TMEM121B, GNPTAB, CPSF1P1, RNASE6, KL, TNFRSF13C, DPP4, P2RY12, TTC39C, CCR5, TNFSF8, FGD2, TMEM268, TIGAR, ANKEF1, JCHAIN, C1QB,
AQP6, POU2F2, DHTKD1, MYOM2, IL1RN, HLA-DRB1, SLCO2B1, OSBPL11, ATP2B1, TTYH2, MS4A6A, SKIDA1, OSCAR, LGMN, MX2, HLA-DPA1, TBC1D9, CLCN5, UST, BICC1, STYXL2, GK, PLBD1, CTSS, MRC1,
RP11-271K11.5, HLA-DRA, CASP1, ANKFY1, KCTD12, STAMBPL1, TNS3, CMKLR1, RNF175, USP13, CCR6, NRP1, IFI30, SLC4A10, RUBCNL, CSF1R, RTN1, HLA-DPB1, LAP3, NAPSB, CIITA, GAS7, BTLA, C1QC, APCDD1,
CD1D, CD300E, TOX, FGL2, DPYSL2, SLC25A19, CCL13, FLVCR2, AOAH, AMOT, P2RY6, CAMK2D, GRAMD1B, USP28, EEPD1, CCR7, TRIM25, PTPRO, SCIMP, KCNE5, RHBDF2, ALDH7A1, GLIPR1, S100B, SLC7A2,
SLC8A1, MS4A7, LILRB5, HLA-DQB1, ARPIN, MTUS1, ADAP2, TGFBI, CD200, MARCHF1, IRF8, ABCG2, TIFAB, RP11-974F13.5, ABCC13, ADAM28, CD36, IMPA2, IL7R, PAK1, ADRB3, EDNRB, ASGR2, C2CD2, IRF5
